# LJP005 HS578T 3H-geldanamycin-0.12

Organism: Homo sapiens
Source: Enrichr library LINCS L1000 Chem Pert
Set type: genes differentially expressed after treatment with a drug or compound
Resource: https://clue.io/

Up-regulated or higher (41):
ADM, AKR1B10, AKR1C1, AKR1C2, ALDH1A1, ATF3, BAG3, CASP7, CXCL5, DEFB1, DKK1, DNAJA1, DNAJB1, DNAJB2, DNAJB4, FGFR3, FLRT3, HMOX1, HNRNPH1, HSP90AB1, HSPA1A, HSPA6, HSPA8, HSPD1, HSPH1,
IER5, KRT5, LAPTM4B, MAOB, MTSS1, NEDD9, PCK1, PDZK1, PIK3R1, SERPINA1, SFN, SLC5A3, TFPI2, TMEM47, TSPAN13, TUBB2A

Down-regulated or lower (19):
IER3 S100P CYP1B1 MAP7 SRPX TRAPPC3 WASHC4 HES1 GALNT7 BHLHE41 DEPTOR SCGB1D2 SCG5 NR2F2 GPX1 TIPARP LTF CYBA KIF5C
